Organism: Homo sapiens
Source: Enrichr library RNAseq Automatic GEO Signatures Human
Set type: genes differentially expressed between conditions of a GEO RNA-seq study

Up-regulated or higher (250):
ABCA10, ABCC10, ABCC5, ACYP2, AGO4, ALG9, ALOX5AP, AMN1, ANAPC16, ANGPTL2, ANKFY1, APOL6, APP, APPBP2, ARHGEF37, ARL6IP5, ARNT, ARRDC3, ARSD, ATP7A, ATXN7L3, ATXN7L3B, AVL9, B3GNT9, BAZ2B,
BDH2, BMF, BMP1, BNIP3L, BRWD3, C12orf76, C18orf32, C2CD2, C3AR1, CASTOR1, CCN4, CCNJ, CD276, CDC37L1, CDC42BPG, CEMIP2, CEP19, CHPF2, CISH, CLK1, CLK4, CNOT12, CNOT6, COL1A2, COL5A1,
CREBRF, CTD-2561J22.2, CTSO, CXADR, CYB5D2, CYTH1, DAAM1, DCP2, DENND2B, DGCR2, DMRTA1, DNAAF9, DNAJB9, DPY19L1, DUSP22, ENTPD7, EPHX1, ERO1A, FAM162A, FAM217B, FANK1, FAP, FBXW7, FGD6, FKBP7,
FOXO4, FRS2, GALC, GDE1, GLG1, GLYR1, GMIP, GPR108, GPX8, GTF2IRD2B, HARBI1, HBP1, HDHD2, HEXIM1, HIPK3, HM13, HNRNPH2, HYCC2, HYOU1, IFT20, IGIP, IL13RA1, ING4, INTS6L, IPMK,
ITGAV, ITM2B, JARID2, JMY, KDM4B, KHNYN, KIAA0319L, KLHDC8B, KLHL24, KLHL28, KLHL42, KRABD5, LAMTOR3, LBH, LEPROT, LGALS3BP, MAGT1, MAML3, MAP3K1, MAPK6, MIA2, MKNK2, MN1, MOGS, MRC2,
MTMR3, MXD4, MXI1, NARF, NEU1, NKIRAS2, NLK, NOMO2, ORAI3, ORMDL3, OSTC, P3H1, P4HA1, PARP4, PBXIP1, PCMTD1, PCYOX1, PDCD4, PDIA3, PDIA4, PDIA5, PDXDC1, PGAP3, PGM1, PGPEP1,
PIK3IP1, PLEKHA1, PNRC1, PNRC2, PODXL2, POMT2, PON2, POU2F1, PPIC, PRKAB2, PSKH1, PTBP3, PTK2, PURA, RBM47, RC3H2, RHBDD2, RIT1, RMND5A, RNASE4, RNASEL, RNF122, RNF128, RNF170, RNFT1,
RO60, RP11-864I4.1, RPL32P29, RTL1, SARAF, SECISBP2, SEMA4C, SERPINF1, SERPINH1, SESN1, SFXN3, SGPL1, SIL1, SLC17A5, SLC2A3, SLC35B3, SLC38A10, SLC38A9, SLC39A7, SLC41A3, SLC46A3, SLC9A8, SMAD7, SOX4, SPARC,
STAT3, SYNRG, TAF11, TAPBP, TBCEL, TCP11L2, TDG, TGFBR2, THAP2, TIGD7, TM9SF2, TM9SF3, TMED9, TMEM167A, TMEM50B, TMEM59, TMEM87B, TP53INP1, TRIB2, TXNDC12, TXNDC5, VGLL4, VHL, VPS33A, WIPI1,
YIPF2, YIPF3, YOD1, ZBTB47, ZCCHC10, ZCCHC3, ZDHHC9, ZFAND5, ZHX2, ZNF10, ZNF117, ZNF134, ZNF140, ZNF211, ZNF254, ZNF33A, ZNF33B, ZNF432, ZNF605, ZNF613, ZNF627, ZNF641, ZNF708, ZNF836, ZNF84

Down-regulated or lower (250):
ACO2, ADAM19, ADCY3, AGPAT3, AGPAT5, ALKBH5, ANGEL2, ANKRD13A, ANKRD46, ANLN, ANP32B, AP3S1, ARHGAP11A, ARL2BP, ARL8B, ASF1B, ATP6V1A, AURKB, B4GALT3, BAG4, BIVM, BLTP2, BORA, BROX, BUB1,
C12orf75, C1orf35, CAMK4, CCNB2, CCNY, CDC20, CDC42EP4, CDCA3, CDCA8, CDK6, CEND1, CENPI, CENPM, CEP55, CHAF1B, CHRAC1, CISD2, CKAP2L, CLPX, CMC2, CMSS1, CMTM4, CNNM4, CRK, CSNK1G1,
CTBP2, CTNNBIP1, CYCS, CYP2U1, DEK, DENND6A, DGKZ, DLST, DOP1B, DPAGT1, DPF1, DPH2, DSTYK, E2F1, E2F2, E2F8, ECSIT, EDEM1, EIF4EBP2, ELOVL4, ENO2, ENOPH1, ESPL1, EXOSC3, EXOSC9,
EZH2, FAHD2A, FAM111A, FAM111B, FAM20B, FANCA, FANCE, FCHSD2, FOXJ2, FOXK2, FOXM1, GAS2L3, GLYATL1, GMPS, GNA11, GOLM1, GPATCH4, GTF2H3, GTSE1, H2AZ2, HASPIN, HECTD3, HELLS, HMGB3, IL12A,
IPO13, IQGAP3, IWS1, KATNAL1, KCTD6, KCTD9, KIF23, KIF2C, KIF3B, KIF3C, KIF4A, KIFC1, LASP1, LDLRAD3, LMNB2, LMTK2, LRP12, LRRC49, LRRC57, LSM11, MAD2L2, MAPK1, MAT2B, MCM2, MCM6,
MED27, MED28, MFHAS1, MFSD2A, MIX23, MKI67, MLEC, MLLT11, MOSMO, MRPL45, MTPN, MXD3, MYBL2, MYEF2, NAA25, NAB1, NCAPG2, NDC80, NF2, NRIP3, NSD2, NUDT11, NUSAP1, OCRL, PA2G4,
PABIR2, PAICS, PBK, PBX2, PBX3, PCNA, PEX7, PHF19, PIGH, PIMREG, PIP4K2A, PIP5K1A, PKP4, PLCXD1, PLEKHB2, PLK1, PMAIP1, POC1A, POGK, POLA1, POLE2, POLR1H, POLR2H, PRC1, PRIM2,
PRPS2, PRR11, RAB6A, RAB7A, RABL3, RAD23A, RBM17, RFC5, RFFL, RFWD3, RHOG, RNASEH2A, RNF34, RPS15, RRM2, RUSC2, RYK, SAP30, SAPCD2, SENP5, SERTAD2, SETD7, SGO1, SLC36A1, SLC37A3,
SLC5A6, SLC7A1, SLF1, SMARCD1, SMIM13, SNRNP27, SOAT1, SOCS7, SPAG5, SPC24, SPC25, SPCS2, SSRP1, STIMATE, STXBP1, TACC3, TBL1X, TCF19, TEAD4, TEK, TESK1, TMEM209, TMEM47, TMPO, TPD52L2,
TPGS2, TPX2, TUBGCP4, UBE2C, UBE2Q2, UBE2S, UBE2T, UBR7, UHRF1, URB2, VAMP3, VCF1, VOPP1, VPS25, WDR76, XPO6, YWHAE, ZC3H7B, ZDHHC13, ZDHHC16, ZDHHC18, ZNF106, ZNF367, ZNF706, ZYG11B

Gene list: Orchestrates Wharton Jelly Growth-Restricted GSE77260 2
Study: GSE77260
